CPC013 VCAP 24H-s1174-10.0
Homo sapiens, Enrichr library LINCS L1000 Chem Pert

Set type: genes differentially expressed after treatment with a drug or compound
Resource: https://clue.io/

Up-regulated or higher (68):
BMP3, CAPN1, BCLAF1, GLP1R, MPC2, CA12, NRF1, CALM1, ARID5B, SCP2, RPP38, FN1, ARHGEF17, GPR161, APBB2, DNMT3L, MOG, AXIN1, NFE2L2, MBNL1, APOE, RAB11B, CHRD, CD84, PIGB,
ADH5, P2RY13, PROS1, CYLD, ERG, CACYBP, ATP2C1, PLS1, SOS2, ARID1A, EHD1, DCTN5, SMC1A, BAIAP2, CORO1A, GAA, PTPRB, BLCAP, CASP10, ASGR1, CIB2, CCDC144A, ATIC, AAGAB, MNAT1,
ME2, CHRNA4, ATF7IP, ATXN7L1, CASP6, GRB10, DBP, GNB5, ARHGAP28, CA14, HPRT1, NOL3, AMDHD2, CDC14A, DAP, DOCK2, AZI2, NPRL3

Down-regulated or lower (76):
ACTB, ACTR5, ADGRA2, AK2, ALDH18A1, AOX1, ARHGAP11A, ARID3B, ATP5MJ, BCAR3, BCKDHB, BCL6, C2CD2, C2orf68, C6orf62, CAPG, CARD8, CCNC, CCNH, CDC14A, CES3, CLN5, CNOT4, COA1, COCH,
CRYBB1, CWH43, DBN1, DUSP3, GABRG2, GFI1B, GK, GTPBP4, H2AC4, H2AC6, HGF, HLA-DRA, HPGDS, HTR3A, IGF2R, IGFALS, IL16, IL27RA, INAVA, INPP5B, ITPR1, KCNF1, KCNK15, KCNQ2, KDSR,
LAGE3, LSR, MAPRE3, MLEC, MVB12B, MYL9, NALF2, NPM1, NR4A2, NRIP3, OXCT1, PCMT1, PLEKHH3, PRAMEF11, PRAMEF12, PRX, PSME2, SHB, SIGLEC8, SLC29A1, SMNDC1, SPICE1, SPTAN1, TEAD3, TGFBR2,
TNFRSF25
